ADRA2A
Homo sapiens, Harmonizome dataset LINCS L1000 CMAP CRISPR Knockout Consensus Signatures

adrenoceptor alpha 2A. Alpha-2-adrenergic receptors are members of the G protein-coupled receptor superfamily. They include 3 highly homologous subtypes: alpha2A, alpha2B, and alpha2C. These receptors have a critical role in regulating neurotransmitter release from sympathetic nerves and from adrenergic neurons in the central nervous system. Studies in mouse revealed that both the alpha2A and alpha2C subtypes were required for normal presynaptic control of transmitter release from sympathetic nerves in the heart and from central noradrenergic neurons; the alpha2A subtype inhibited transmitter release at high stimulation frequencies, whereas the alpha2C subtype modulated neurotransmission at lower levels of nerve activity. This gene encodes alpha2A subtype and it contains no introns in either its coding or untranslated sequences. [provided by RefSeq, Jul 2008] (NCBI Entrez Gene Database, 150)

Link: https://ncbi.nlm.nih.gov/gene/150
Set type: gene perturbation
Association: gene-gene associations by differential expression of gene A following perturbation of gene B
Measurement: gene expression by L1000 assay

Increased expression (249):
KRT7, SFRP1, PRKCA, PCNA, BPHL, RPS4Y1, SPARC, GNAS, CDCA4, CXCL14, PLAT, A2M, TMX4, KRT19, DEGS1, MMP1, LEFTY1, RGS4, CST1, GMDS, RGS10, LAMB1, IMPDH2, NVL, MUC5B,
MAGED1, TXNDC9, BUB3, DLK1, IKBKE, ACTG2, SLC25A37, COL6A1, C7, ZW10, SSR4, HTRA1, TFF1, EIF3F, NOP53, RPS5, L1TD1, CCNI, MGP, POLG2, PAEP, MXRA7, NUDT11, EEF1D, PTTG1,
ESD, C2CD5, PBX1, MMP7, TUBB2B, SIRT3, RPL14, SLC25A6, THYN1, RARRES1, SRSF6, CLEC11A, SRPX, AKR7A2, CIRBP, SMAD3, FN1, RPS14P3, DLG5, TRIB2, PNMA8A, EPRS1, CD81, MOXD1, KCNJ16,
AKT3, TMEM255A, SGCG, PTP4A2, EIF4B, CAMK2N1, GOLGA8A, LTA4H, SERPINB6, FERMT1, MXRA8, TFPI2, MRPS16, RPL10, LARS1, SATB2, SERPINB9, OLFM4, SCNN1A, EEF2, BIRC5, SNRPB, SCGB2A2, TP53, PRUNE2,
NR2F1, ZFP36L2, CDH1, PTN, TBL1X, IGBP1, MRPS2, MMD, NANOG, POLR1D, CHKB, RAMP1, MEN1, RFNG, AMZ2, FST, RAB25, FXYD2, PTGIS, DDX5, SAMD4A, FASN, ATP5MC2, AHCY, ACOX2,
GPR153, FCGBP, MIA, RPL13, PKIG, EIF3L, CST4, MYH10, SERPINF1, PRDX2, SLC25A3, PAPSS2, ZCCHC24, PLK1, TBCD, ZFHX4, PTCH1, EIF3H, MPHOSPH9, GABRP, TOMM20, NPRL2, KCNQ2, SYNM, THBS2,
AXL, ZMIZ1, TUBB2A, NDN, SUCLG2, CCNB1, PHLDA1, PTPN18, GALNT11, ARMCX2, COCH, LIN28A, TNIK, ABCC3, CHGB, TAPBP, CD27, PABPC3, SEMA3A, LSM2, MLXIP, GRB7, HAMP, CD52, TUBA1A,
S100A10, NAP1L1, PAMR1, CDC25B, EFNA5, NOL4, POP5, KCTD12, PEBP1, PITPNC1, FBN2, ENO2, RPS25, RPL36, DNAJC12, LSM7, MICAL1, KAT7, RPS9, JCHAIN, RPL10A, PRP4K, CIT, NT5DC2, CUTA,
MTMR11, COL5A2, NME1, OCRL, NPIPB3, HOXA5, ERGIC3, EEF1B2, PCYOX1L, MAPKAPK5-AS1, ATXN1, GOLGA3, SLC5A6, FXYD6, SNHG32, IDH3B, ECI2, STX2, GAL, HMGN4, AKR1A1, GDI2, CENPF, SPRY4, ENOSF1,
ARPC3, MFGE8, AKR7A3, LETMD1, DHRS11, MRPL57, FEZ1, SEPTIN9, BACE2, RNASEH2A, DPH5, GPX4, GAPDH, SPOCK1, KRT18, PDGFRA, PIN1, DNAJC15, LYRM4, ERP29, TRMT2B, CNIH3, IGFBP5, RAB4A

Decreased expression (248):
AKR1C3, DNAJA3, S100A8, MAP7, ANXA3, IFI27, CLU, ACKR3, HSPB8, TPD52L1, TDO2, AZGP1, ATF3, S100A9, HMOX1, EGFL6, ARG1, RNASE1, PERP, GSTA1, CA2, TBC1D9, LOX, CEACAM6, HSPA2,
IFI6, PHACTR2, PCSK6, SCARB2, MECOM, FCER1A, H1-2, MT1M, CXCL2, CDKN1A, ADAM10, MTUS1, MX1, SLC31A2, IFI44, CD163, RSAD2, CFH, NIT1, LAMP3, TUBA4A, AKR1C2, IFI44L, IL1R1, IFNGR1,
ENPP2, CXCL10, ATP6V1C1, NCF2, SLC38A2, PTGS2, CHI3L1, SLC7A11, S100A12, RRAGD, SPTBN1, PPBP, TRIB3, MNDA, CYP4B1, PPP1R3C, PTGER4, CCL8, DOCK9, FOLR1, CCL2, H2BC5, ETS2, IFIT1, TPPP3,
TNNC1, AKR1C1, HPGD, CSTA, GNG11, ACSL1, TPM4, TENT5A, JUNB, CD55, SLC39A14, GLUL, IFIT3, CSF2RB, HERC6, COXFA4L2, SPARCL1, BCAT2, PMAIP1, SUPV3L1, GCA, ISG15, MYB, ZFP36, KLK5,
SLC38A1, PPL, CYP2J2, SLC16A1, SLPI, KYNU, CLEC2B, HMGCS2, KLK10, MCTP1, CTSS, FSTL3, GBE1, HERC5, C4BPB, LY96, HSPA4L, LGALS8, ZIC1, ABHD4, CLC, FRY, IL1R2, PON3, ARHGEF3,
TP63, TYMP, PTP4A1, ABLIM1, BAZ2B, DDX60, AGT, IL1RN, FZD6, CCNG2, SELL, CXCL11, TNFAIP6, ORM1, HSPA1A, MAGEA3, RGCC, IL32, KLF5, NIBAN1, INPP4B, GUCY1A1, ALDH1A1, NPL, CEBPG,
F13A1, TFEC, GBP1, SLC1A3, RC3H2, NAMPT, EMX2, CLIC5, RAB8A, LIMK2, XAF1, RIT1, PCDH17, NUPR1, FOSL2, HECA, IL6ST, EGR1, NPC1, CD164, BST2, ST18, MET, ROBO1, IL13RA2,
BRD4, KLK11, MAGEA4, KIF5B, MMP2, REEP1, HPSE, CEACAM8, ZSCAN31, IFIH1, AIM2, GDE1, MYC, SLC25A46, KLK7, IRF9, APOBEC3A, DUSP1, CYB5R1, APOB, H2BC9, VTN, RELB, TGFBI, VWF,
SLN, GATM, SGK1, DDX3X, PPP2CB, FBN1, CD69, ABCC1, RPS6KA5, C1orf115, AQP1, ANGPT1, CAV1, GCH1, RAPGEF5, SERPINB2, MCOLN1, SPP1, BEX3, CLGN, NDFIP1, GADD45A, APOLD1, CKM, IFRD1,
SERPINB5, MEST, UBE2L6, KLK6, DEFA4, PKP2, STC2, ELMO1, CALCRL, RGL1, BID, CD36, ADIPOR2, ELANE, CDS1, SNAI2, GAB2, SENP6, SLC3A2, TCF12, CLIC2, CD93, H2AC6
